Organism: Homo sapiens
Source: CM4AI KOLF21J CRISPRi Gene Perturbation Atlas, Harmonizome

Up-regulated genes (234):
KCTD6, PCDHA7, EXTL1, TSHZ1, FUT9, SHOX2, IL12A, RBMXL2, MIP, LY9, DERL3, CDH10, HHIPL2, DGAT1, SLC6A3, LRRC71, PDCL2, PGBDF, NKPD1, SIX6, CSAG1, NLRP14, HMGN1, RASAL3, TAB2,
OR1C1, SLC38A5, TMEM248, GPR35, MUC5B, ZNF33B, GPR150, CYS1, NLRP2, TENT5D, C7, SMPD1, NPW, LORICRIN, NFAM1, C13orf46, TMPRSS4, LAIR1, MS4A13, DDX59, FUT6, ZNF593OS, TRIM55, PLA2G2A, POTEI,
GOLGA6D, WT1, NPM3, PMEL, GCSAM, FOXA2, HRG, UNC45B, GYPB, SEC24D, CXCR6, SNURF, TSSK2, CCDC85B, KHDC3L, CYP4Z1, GABRB2, TEX26, MAP4K5, IL27, ANKRD61, TMEM126B, PRSS33, NKX2-5, PPP1R14C,
ALAS2, MMP20, LLGL1, CFAP99, MZB1, AMHR2, RABGGTA, CYP7A1, MS4A6E, ZNF235, ELFN2, DMRTC1, CLK2, RASA4, LURAP1L, HIVEP2, MEOX2, TAS2R60, PCDHA8, TBATA, TUBB, GBP6, POFUT3, EPGN, CNTNAP4,
SLC35E4, DNAJB7, SPATA33, C1QTNF9B, NGB, AQP7, ALG10B, GASK1B, FAM9B, ENTPD2, RETNLB, KIF19, CPSF4L, AFM, MYBPC3, ASAH2, RAB7B, NPC1, CFAP299, STX11, GBX2, CTAG2, GRIN3B, ANO1, TOMT,
NEDD8, HAVCR1, IL31RA, NOX3, CFAP97D2, SLC35D3, CD8A, IL26, CTXN2, MED9, CNDP1, ALDOB, CST11, MR1, ANXA13, CPLX4, USH1G, ARHGEF40, NYX, DNAI7, CENPVL1, TRIM74, WNK3, EMP1, WHR1,
CDKN2B, KCNK4, CASQ2, TTPA, ATP5MC2, TMEM225B, OR56B4, LOXHD1, DCST1, GNG8, EXO5, ENPP1, GPR22, PDYN, LKAAEAR1, PCDHB11, SKOR2, PID1, SLC9C2, CSRP3, SLC39A12, HEMGN, ADGRG1, LYPD5, MAPK8IP2,
DHRS4L2, FPR1, FADS3, DENND4C, OR2J2, FAM90A26, AP5M1, ITGB6, KLK4, GPR162, NME4, H4C12, SLC12A3, DUSP23, SOST, OR5H2, SLITRK6, THTPA, CCNB3, ACSBG2, OXT, ZBED5, BOK, MYOM3, CSNK2A2IP,
TRPM8, GAS2L2, MYEOV, SP100, SPATA22, SUMO1, SPSB3, TMEM44, CDKN2A, CYP26B1, KDELR2, PSMD2, CELF3, ADRB2, CDH17, ARL5C, UPB1, PITX2, CRAMP1, LMNB2, AURKAIP1, RASGEF1B, CHCHD2, P2RY2, IRF5,
NRN1, EPOP, CLEC6A, CBX3, MDFIC2, MGAM, CDK20, SNX2, XPNPEP3

Silenced gene: ZUP1
